# Changes Caused Kras Mcf-10A GSE128388 1

Organism: Homo sapiens
Source: Enrichr library RNAseq Automatic GEO Signatures Human
Set type: genes differentially expressed between conditions of a GEO RNA-seq study

Up-regulated or higher (250):
A2ML1, ABCC2, ADAMTS1, ADIRF, ADRB2, AKR1C1, ANKRD50, ANTXR2, ANXA3, ANXA5, AOX1, ARG2, ARL4C, BAMBI, BCL11B, BDKRB2, BIRC3, BMAL2, BMP2K, C1orf116, C3, CALB2, CASP4, CCN2, CDCP1,
CDH16, CDH4, CDSN, CEACAM6, CEMIP2, CLCA2, CLIC1, CLIC3, CLMP, COL12A1, COL17A1, CRABP2, CRCT1, CREB5, CRELD2, CRYAB, CSF3, CSPG5, CSRP1, CSTA, CXCL1, CXCL2, CXCL3, CXCL8, CXXC1,
CYB5R1, CYP1A1, CYP4F11, DCBLD2, DNAJB11, DOCK4, DSG1, DSG3, DUSP3, DUSP7, EFNB2, EHD1, ELL2, ELOVL1, ENC1, ENTPD3, EPGN, ERCC1, F3, FAM25A, FAM25C, FAR2P1, FAR2P4, FAT1, FERMT1,
FGFBP1, FLNB, FLRT3, FOSL1, FST, FSTL3, FUT3, FZD8, GALNT6, GJB2, GJB5, GLRX, GLTP, GMPPA, HAS3, HBEGF, HMGCS1, HPGD, HS3ST3B1, HSPA5, IER3, IFFO2, IGFL2, IKZF2, IL1A,
IL1B, IL1RN, IL32, INSIG1, IRS1, IRX3, ITGA5, IVL, KLF7, KLK10, KLK5, KLK7, KLK8, KRT14, KRT16, KRT17, KRT6A, KRT6B, KRT6C, KRTDAP, LACC1, LAMB3, LIMA1, LIPG, LRRC8A,
LYST, MACC1, MAFB, MALL, MAP1LC3B, MAP2, MAP4K4, MAST4, MGLL, MICAL2, MME, MMP1, MMP10, MROH6, MSLN, MSN, MVD, NABP1, NAV3, NCF2, NECTIN1, NFKB2, NFKBIA, NRP1, NRP2,
NRSN1, NT5E, NXN, OSGIN1, P3H2, PCDH7, PGM3, PHLDA1, PHLDA2, PI3, PID1, PITPNC1, PLA2G4E, PLAUR, PLD5, PLK2, PNLIPRP3, POF1B, POTEF, POTEI, PRR9, PTGS2, PTHLH, PTPRZ1, PVR,
RAPGEF3, RBCK1, RGS2, RND3, RP11-443P15.2, RPL36A-HNRNPH2, RPSAP52, RRAS, S100A7, S100A8, S100A9, S100P, SAT1, SBSN, SCEL, SDC1, SEMA3A, SERPINB1, SERPINB13, SERPINB2, SERPINB3, SERPINB7, SERPINE2, SFN, SGK1,
SH2D5, SH3RF2, SIPA1L2, SLC20A2, SLC26A9, SLC6A14, SLC6A6, SLC7A11, SLPI, SMIM22, SMTN, SOX15, SOX9, SPINK5, SPRR1A, SPRR1B, SPRR2A, SPRR2D, SPRR3, SQSTM1, SSR3, ST3GAL1, STK17A, SULT2B1, SYT7,
TCHH, TGFA, THBD, TMCC3, TMEM214, TMTC2, TNFAIP3, TNFSF9, TNIP1, TNNT2, TPM4, TPMT, TRIB3, TRIM16, TRIM16L, TYMP, UPP1, VEGFC, WFS1, WNT7A, XDH, ZBED2, ZEB1, ZFP36L1, ZNF274

Down-regulated or lower (250):
ABCA3, ACADM, ACSF2, ACTA2, AK3, AKT3, ALDH3A1, ALDH5A1, ANKRD19P, ANKRD6, ANTXR1, APOBEC3C, APOC1, ARHGEF25, ARNT2, ASMTL, ASPM, BACE1, BCAS4, BEX3, BMERB1, CA11, CALHM2, CCDC136, CCDC74A,
CCDC74B, CCNA2, CCND2, CD40, CD99, CDC25C, CDCA2, CDCA8, CELSR2, CENPE, CERCAM, CETN3, CFAP300, CFH, CIBAR1, CKAP2, CKAP2L, CKB, COL6A2, CPVL, CRIP2, CRISPLD1, CST6, CTDSP2, CYBRD1,
CYFIP2, CYP2U1, DHRSX, DNAJC22, DOCK3, DPYSL2, DTX3, DUT, DYSF, DZIP1, EEF1A2, EIF1AX, EIF2S3, ENO2, EPHB6, EXPH5, FAM149A, FAM8A1, FAXC, FBXO17, FBXO5, FER1L4, FMC1-LUC7L2, FN1, FN3K,
FNDC10, FOXC2, FRMD3, FUCA1, GCA, GEMIN8, GFPT2, GJA1, GNAZ, GNG10, GNG11, GPAT2, GSTM1, GTPBP6, H1-3, H2BC13, H2BC18, H3C3, H4C16, HJURP, HMGB2, HMGN5, ICA1L, IFITM2, IFITM3,
IGF2, IRX2, IRX2-DT, JAM3, KIF11, KIF20A, KIF20B, KIF2C, KIF7, KIFC1, KRT10-AS1, KRT8, LINGO1, LRP1, LTBP3, LTC4S, MANEAL, MAOA, MAP1B, MAP1LC3A, MCF2L, MCOLN3, MND1, MPP1, MRC2,
MT1F, NBEA, NCAPD2, NCAPG, NDC80, NELL2, NINL, NLGN1, NOSTRIN, NRIP3, NT5DC1, NUDT11, NUP210, OAT, OFD1, ONECUT3, OSCP1, P3H3, PALM, PALM3, PBX1, PBXIP1, PDCD4, PDE4D, PDLIM4,
PDZD4, PEG10, PIF1, PKN1, PLAAT3, PLAT, PLCL2, PLEKHG4, PODXL2, PPP1R14BP3, PRKX, PSIP1, PSRC1, RAB40B, RAB7B, RBBP7, RBM11, REEP2, RET, RETREG1, RGS11, RNF44, RP11-1212A22.4, RP13-726E6.2, RPS4X,
RRAGD, RYR1, SALL2, SATB1, SCARA3, SCCPDH, SELENON, SEMA3B, SEMA3E, SEMA4A, SEMA4G, SGO1, SLC12A7, SLC1A1, SLC25A18, SLC25A6, SLC27A6, SLC35E2B, SLC7A2, SLFN12, SMARCD3, SMC1A, SNAP91, SNCG, SOBP,
SPC25, SPMAP2, SRPX, SRSF12, STEAP2, STMN3, SUN2, SVIP, SYAP1, SYNGR1, TBC1D3E, TCAF1, TFCP2, THNSL2, TLCD4, TM7SF2, TMEM25, TMEM74B, TMEM98, TMOD2, TMT1A, TMTC4, TOP2A, TPM2, TROAP,
TSPAN3, TTC8, TTK, TUBA1A, TWSG1, TXLNG, UCHL1, VAV3, VWA1, VWA5A, WNK2, WNT5B, WT1, ZBTB10, ZDHHC2, ZNF253, ZNF354C, ZNF362, ZNF37BP, ZNF433, ZNF571, ZNF585B, ZNF736, ZNF829, ZNF93

Study: GSE128388
